Set: RIPK1 knockdown 96h HA1E
Species: Homo sapiens
Database: Enrichr library L1000 Kinase and GPCR Perturbations
Set type: genes differentially expressed after knockdown, knockout, mutation or overexpression of the named gene
Resource: https://clue.io/

Up-regulated or higher (300):
TRIM10, S1PR2, DGKQ, SUV39H2, RPGRIP1L, ELAC2, PRO2964, OSBPL2, PRO2012, TREH, FAM50B, CBFA2T3, HOOK2, ZIC4, DKK2, CACNA1C, TAS2R10, ATP6V0A1, STON1, EZH2, HEXA-AS1, FAM135A, FAM66D, LINC03124, TCFL5,
AP3S2, GIPR, LINC00574, PPP5C, KRT35, LRP2BP, NR1D2, H4C7, ZSCAN9, BIN2, TAF1A, H2AP, MBP, CYP7A1, C2orf42, WSCD2, SLC39A9, ZDHHC13, CSH2, DGCR6L, NDUFC2, VPS41, RREB1, SQOR, ZMAT3,
MFAP1, CA3, VOPP1, ZNF225, POM121L9P, AMELY, CISD1, S100A1, IL5RA, PTGES, IFNA16, ELL2, ARHGEF4, CD4, SMC5, MFHAS1, PPP2R2B, ARIH1, XPNPEP3, RBFA, TM9SF1, PCDH11Y, SLC68A1, PRDM11, CNNM2,
SLC39A14, PRDX2, CASP8, PRR34, OR2F2, ARFGAP3, ZNF221, METTL1, B3GALNT1, TNNI3K, TAS2R14, THNSL1, USP7, GPBP1L1, CUEDC2, TMA16, SFTPA2, TTI2, MPL, FSTL4, CTAGE1, MIP, DYRK1A, KRT20, KYNU,
ELF5, LENEP, SRP14, GABRB1, CSTF2T, INTS3, NEU2, XYLB, DDIT4, TMEM8B, WDR5B, KIR3DL1, LPL, ZNF292, MXI1, TGIF1, SNAPC5, CLSTN2, GPR75, CNOT4, MED4, AGRP, PPWD1, CRLF1, CAPRIN1,
PPM1A, DMC1, KMT2D, ADRB2, CFAP46, ANGPT2, ADPRH, SLC45A2, FIRRM, ZNF234, PRLR, PKD2L2, ANAPC10, GAS8-AS1, PUS7L, SLC38A6, RAB3GAP1, KCND3, MYL4, GPATCH1, GFPT1, GPR68, TF, BNIP1, CLDN14,
MUSK, YY2, CD209, SMARCE1, SCAND2P, CMKLR1, RECQL5, LINC00472, JTB, LLPH, TPSAB1, KDM3A, IDUA, GPR63, VHL, DYM, MOCS1, ALDH18A1, MLH3, P2RY6, GHRHR, ASCL3, LOC728855, SCN1A, LAMA1,
KLK14, TBL1Y, NOVA2, PIK3R4, PDE4A, ZNF460, DEF8, QPCTL, SPIDR, FAM182B, NEUROG1, SP2, NOP14-AS1, SIK2, ST7, TNP2, TM6SF1, CADPS, FOXD3, ERC2-IT1, AFG2B, TDRD12, ZSWIM1, AOC4P, VN1R1,
BTK, PRIM2, ETF1, SMG8, MOB1A, PANK3, DNASE2, NARS1, MAP3K2, MAP3K13, MAP1LC3B, HNRNPUL1, MGAT5, RPA3, NUCKS1, PKIA, DPP4, KIF25-AS1, ZNF274, IFT20, TRIM46, WNT5B, PEX5L, C3orf36, ZNF254,
OSBP2, COPS2, PTRH2, H4C11, LOC79015, EGFR, MAGEB4, FOXE1, CYFIP1, PLEKHA8P1, KRT34, VDAC1, SPRY2, PRPF40A, NDST3, FAS, CD1B, GALNT3, GATB, RWDD1, FAM224A, TRPM1, LRRC3, ZCCHC4, ISOC1,
CHST12, ZBED8, GRHL2, CNGB1, ZPR1P1, SIGLEC9, HCG9, YIPF5, MCPH1, ATM, USP2, SERINC1, RNF17, LCT, ICAM3, ACSL4, SMG9, ATP6V0A2, PRAMEF12, ZNF675, PPARD, CASP4, CREB3L1, GPR25, KRTAP4-7,
MBNL1, TNFSF11, NOD2, PJA2, CLOCK, USH2A, ZNF614, CFAP44, BCAS1, NDUFAF1, EDRF1, ROBO4, TMF1, TBC1D15, CENPQ, WTAP, PARPBP, RAB32, GRTP1, FKBP14, GPD2, LOC100131532, A4GALT, TRMT11, DTX3

Down-regulated or lower (300):
POU6F1, DTX4, NUP93, ATP2C1, LOC220077, OR7C2, EXD3, ICOSLG, DAG1, NF2, OVOL2, TES, CEMIP2, F12, NT5DC3, PRKCD, SSTR5, ATXN3L, RNF126P1, DNAH2, SGCA, TTTY2, CEACAM8, TRPC4, IFNA8,
OLA1, MTSS2, SOX1, SULT1E1, HOXB7, FXYD3, CC2D1A, PRR3, DHX38, CDK16, IFNA10, SFT2D2, SLC19A4P, SYNCRIP, FHL2, ARSD, TMUB2, VPS16, TMEM53, SFRP5, FER, GPR173, JRK, SATB1, SYT5,
CILK1, TMEM143, CHRNB4, MAP3K12, DNAJC11, KIF3C, HYDIN, TEX13B, CADM3, CRHBP, ACADVL, ARMC9, MVB12B, XRCC6, ZSWIM8, TERF1, TBCD, CDK2, NOCT, GPR32, DUSP8, CT55, YKT6, DNAJB4, CROCC,
KIF1C, PES1, PLAA, RALB, RRP15, GYS1, BCL2L13, COTL1, SYNGR3, ARAF, PBOV1, KIAA1654, AACS, TMEM59L, HPD, ZC3H15, CTBP2, C1orf21, DYRK2, NRBF2, UNC13B, MVP, TMSB15A, TRAPPC13, SLCO1B1,
NDUFA9, PGLYRP1, GLG1, PHF8, GRIK4, DDX47, PTPRS, BBS7, WEE1, MIR622, MBOAT7, ANAPC13, KCNA10, NAA80, POP1, PTGDR, CCDC81, AKAP12, PABPN1, SLC25A10, STX2, IGHG1, LATS1, GARNL3, HRH2,
FAAP100, TUBA1A, CENPA, DOK4, TROAP, KLF7, PCDHB17P, GLYAT, DGKZ, CYP2A13, DNMBP, AP2B1, JAK3, PPIEL, CPA4, BCORL1, RBL1, PPIB, LAMC2, HSPE1, PDE12, DR1, LRP6, CPS1-IT1, CYP4F8,
TSC2, FN1, YBX3, SAMD4A, ARSL, AP1B1, POLR3F, PRAMEF10, PDE6G, TMEM238L, LECT2, ADRB1, GBX2, PHLDB1, ACOXL, PRODH2, DESI1, LAMB4, APBB1IP, KCNK7, SUCO, HCRT, TLE1, CDX1, PIN1,
SSR2, INTS11, TUBAL3, TRAV8-3, RAB3D, NOC4L, ARR3, RPS6KA6, NOP2, ANKRD40CL, KHSRP, GUCA1B, AMFR, LRFN3, KCNH6, CACNA1B, ASAP3, LPAL2, MAPRE3, CYP2F1, MASP1, SLC35A2, SMAD6, SLC13A3, ARL15,
CRYGA, SLC23A2, RAB1B, CYP2C8, NFIL3, KCNA3, GOLGA3, ABO, FLJ13224, RBM28, PDHB, ZNF354A, LARP4, OR2B2, POLR2I, TNK2, HMCES, MYOG, TRD, GLB1L, NPAS1, SINHCAF, RNLS, COL5A2, OR5I1,
ACIN1, CCNF, TAPBP, TOP3A, SLC25A17, PCDHA2, VIPR2, C22orf31, MISP, LRIT1, IL5, PRY, TCF3, CD300C, FXR2, CASR, LOC79999, KCNK10, SEMA4G, SOX14, LPCAT3, SGPL1, RIPK2, TAF7, ACTR5,
FOXD2, RBM4, DMPK, TCL6, MYBL2, DNAJC28, SPACA1, WDR7, GTPBP10, EPHA5, SLC15A1, ATP1B4, MLLT1, HSF1, CCT8L2, CHRNA1, DNAJB12, P2RX3, GNG13, ZNF215, ACE, BIN3-IT1, KLHL18, TRBV10-2, NRIP2,
NKX2-5, DIAPH2-AS1, TONSL, B4GALT7, RFPL1, TUFM, LAD1, CENPT, MEX3D, KLHL25, FCAR, HPSE2, MRPL2, EDNRB, DUS1L, GNG12, SLCO1B3, TRAFD1, NAT2, RAB3IL1, CRTAM, CATR1, MLEC, LTB4R2, FAM50A
